BRD-K07928515
Homo sapiens, Harmonizome dataset LINCS L1000 CMAP Chemical Perturbation Consensus Signatures

Set type: small molecule perturbation
Association: gene-small molecule associations by differential expression of gene following small molecule perturbation
Measurement: gene expression by L1000 assay

Increased expression (44):
SYNGR3, TGFB3, LHX6, TRPV5, MTREX, GEM, THBS4, MEF2C, LUZP4, SHB, GRP, MBD5, GALNT10, SP110, TNIP2, TMEM8B, MLPH, SYNPO, ATOX1, FRZB, CPEB1, ANGPTL2, GPATCH2L, PTGER3, HTR6,
MYOZ3, CORO1A, CANT1, PLPP1, ABCF1, TFAP2C, PGCKA1, RNF4, CCL19, AQP6, RAB15, THG1L, ARHGAP4, TNS1, AQP2, NECAB2, STOM, CLTC, BMP5

Decreased expression (53):
HS2ST1, TLR4, ZDHHC6, INPP5A, CD68, CR1, RBBP7, CDH12, CSF2RA, SREK1IP1, CA11, CPPED1, ZNF271P, CAMK1, GASK1B, SLC1A3, HACD2, CCDC86, ABCD3, OLR1, PHACTR2, DENND5B, LILRB4, CCL23, ETV1,
DIRAS2, TFCP2, MILR1, EWSR1, CITED2, PLA2G7, LILRB5, FKRP, CDH4, ELAC1, ADORA3, ZNF44, FASTK, HOXA2, KANSL1L, RASAL2, DRD1, CHN2, SLC17A5, FAIM, ZNF426, FLVCR2, HDC, TFEC, MYO7A,
STEAP4, TNFRSF10D, MRAP
